Gene list: Thymopentin_NCI-H1573
Species: Homo sapiens
Database: Harmonizome dataset Tahoe Therapeutics Tahoe 100M Perturbation Atlas
Description: Thymopentin perturbation in NCI-H1573 cell line (Tahoe Therapeutics)
Set type: drug perturbation
Association: gene-drug perturbation associations by differential expression of gene following drug perturbation
Measurement: gene expression by RNA-seq

Increased expression (100):
- FAM13A (family with sequence similarity 13 member A)
- FHIP1A (FHF complex subunit HOOK interacting protein 1A)
- RNF145 (ring finger protein 145)
- NGLY1 (N-glycanase 1)
- TMEM165 (transmembrane protein 165)
- FNDC3B (fibronectin type III domain containing 3B)
- MT2A (metallothionein 2A)
- TSC22D2 (TSC22 domain family member 2)
- ADAM17 (ADAM metallopeptidase domain 17)
- ANKRD10 (ankyrin repeat domain 10)
- KDM6A (lysine demethylase 6A)
- ROBO1 (roundabout guidance receptor 1)
- NAMPT (nicotinamide phosphoribosyltransferase)
- GRB10 (growth factor receptor bound protein 10)
- TENT5A (terminal nucleotidyltransferase 5A)
- NDUFV2 (NADH:ubiquinone oxidoreductase core subunit V2)
- HELZ (helicase with zinc finger)
- ATP13A3 (ATPase 13A3)
- CAMTA1 (calmodulin binding transcription activator 1)
- SEC61G (SEC61 translocon subunit gamma)
- RICTOR (RPTOR independent companion of MTOR complex 2)
- GSK3B (glycogen synthase kinase 3 beta)
- USP3 (ubiquitin specific peptidase 3)
- NPTN (neuroplastin)
- KANSL1 (KAT8 regulatory NSL complex subunit 1)
- TOP1 (DNA topoisomerase I)
- PGK1 (phosphoglycerate kinase 1)
- SMURF1 (SMAD specific E3 ubiquitin protein ligase 1)
- UVRAG (UV radiation resistance associated)
- ZFAND6 (zinc finger AN1-type containing 6)
- CPEB2 (cytoplasmic polyadenylation element binding protein 2)
- UBA6 (ubiquitin like modifier activating enzyme 6)
- DYRK1A (dual specificity tyrosine phosphorylation regulated kinase 1A)
- RBPJ (recombination signal binding protein for immunoglobulin kappa J region)
- KCNMA1 (potassium calcium-activated channel subfamily M alpha 1)
- TPD52 (tumor protein D52)
- SAMD4A (sterile alpha motif domain containing 4A)
- NCKAP1 (NCK associated protein 1)
- PPP2R2A (protein phosphatase 2 regulatory subunit Balpha)
- ARL8B (ARF like GTPase 8B)
- PUM2 (pumilio RNA binding family member 2)
- WAC (WW domain containing adaptor with coiled-coil)
- TFG (trafficking from ER to golgi regulator)
- PDE8A (phosphodiesterase 8A)
- STRN3 (striatin 3)
- RNMT (RNA guanine-7 methyltransferase)
- H1-0 (H1.0 linker histone)
- PTPRJ (protein tyrosine phosphatase receptor type J)
- RAP1B (RAP1B, member of RAS oncogene family)
- UBE2O (ubiquitin conjugating enzyme E2 O)
- MAP3K2 (mitogen-activated protein kinase kinase kinase 2)
- ARID2 (AT-rich interaction domain 2)
- KMT2E (lysine methyltransferase 2E (inactive))
- ABLIM1 (actin binding LIM protein 1)
- ATP2B1 (ATPase plasma membrane Ca2+ transporting 1)
- PTBP2 (polypyrimidine tract binding protein 2)
- MAP3K4 (mitogen-activated protein kinase kinase kinase 4)
- QKI (QKI, KH domain containing RNA binding)
- CYLD (CYLD lysine 63 deubiquitinase)
- SP3 (Sp3 transcription factor)
- PAN3 (poly(A) specific ribonuclease subunit PAN3)
- TMEM167A (transmembrane protein 167A)
- MYO5B (myosin VB)
- RAD23B (RAD23 nucleotide excision repair protein B)
- BRWD1 (bromodomain and WD repeat domain containing 1)
- ELOVL7 (ELOVL fatty acid elongase 7)
- SLC5A3 (solute carrier family 5 member 3)
- RAB6A (RAB6A, member RAS oncogene family)
- PARD3 (par-3 family cell polarity regulator)
- PICALM (phosphatidylinositol binding clathrin assembly protein)
- OGA (O-GlcNAcase)
- SNX13 (sorting nexin 13)
- GPC6 (glypican 6)
- PPTC7 (protein phosphatase targeting COQ7)
- IFNAR2 (interferon alpha and beta receptor subunit 2)
- ECT2 (epithelial cell transforming 2)
- MXI1 (MAX interactor 1, dimerization protein)
- SLMAP (sarcolemma associated protein)
- KCMF1 (potassium channel modulatory factor 1)
- TNKS (tankyrase)
- USP9X (ubiquitin specific peptidase 9 X-linked)
- CDKN2A (cyclin dependent kinase inhibitor 2A)
- GPCPD1 (glycerophosphocholine phosphodiesterase 1)
- RPL35A (ribosomal protein L35a)
- FOXJ3 (forkhead box J3)
- ABTB2 (ankyrin repeat and BTB domain containing 2)
- DHX15 (DEAH-box helicase 15)
- MARK3 (microtubule affinity regulating kinase 3)
- PPP3R1 (protein phosphatase 3 regulatory subunit B, alpha)
- WASF2 (WASP family member 2)
- TBK1 (TANK binding kinase 1)
- BHLHE40 (basic helix-loop-helix family member e40)
- RUNX1 (RUNX family transcription factor 1)
- PDPK1 (3-phosphoinositide dependent protein kinase 1)
- BACE2 (beta-secretase 2)
- UBE2D3 (ubiquitin conjugating enzyme E2 D3)
- NDFIP1 (Nedd4 family interacting protein 1)
- VIM (vimentin)
- PDE4D (phosphodiesterase 4D)
- UBE2E1 (ubiquitin conjugating enzyme E2 E1)

Decreased expression (100):
ERO1A, TXNRD1, EGFR, ASPH, LAMC2, GAPDH, CEACAM6, SEMA3C, HSP90B1, STAT1, NDRG1, CAV1, PKM, RNF213, LDHA, EFNA5, ACTG1, PPFIA1, CEACAM5, OSMR, DOCK5, STC1, GPRC5A, LOC112694756, DSCAM,
LMO7, KRT18, AGAP1, PATJ, LPP, CES1, ARIH1, PTGS2, AKR1C1, CD55, DSPP, JMJD1C, UBC, RALGAPA2, PHLDB2, EIF2AK2, BZW1, CCND1, GOLGB1, PARP14, SLC7A11, ZMYND8, SLC38A1, RPS2, AHNAK,
PABPC1, CXCL8, MYOF, ERRFI1, MYO1E, CANX, KRT7, FZR1, ENO1, IGFBP5, DOCK1, EGR1, ANKRD12, B2M, LAMA4, EIF4G2, NSUN6, TRIM56, ELF3, PDIA3, TPM4, SP100, CST3, MYL12A, ITGA2,
SLC16A3, IFI6, USP53, GCLC, AKAP9, MCL1, ASH1L, CUX1, NPC1, RAB10, EIF4A2, CPE, BTG1, PLOD2, IGFBP3, SHANK2, CTTN, DNAJC3, LRP1B, KTN1, S100A10, CTNND1, PTPRD, SLTM, P4HA1
